# Clotrimazole_CHP-212

Organism: Homo sapiens
Source: Harmonizome dataset Tahoe Therapeutics Tahoe 100M Perturbation Atlas
Set type: drug perturbation
Association: gene-drug perturbation associations by differential expression of gene following drug perturbation
Measurement: gene expression by RNA-seq

Clotrimazole perturbation in CHP-212 cell line (Tahoe Therapeutics)

Increased expression (100):
NALF1 DPH6 CEMIP EXT1 VCL PLAT LIMCH1 TPR HNRNPC HSP90AB1 CAMK1D PRRC2C MYO6 GBE1 BBX ASPH ATXN1 THSD4 USP34 PCBP2 CENPF HERC4 B2M SKIL AKAP13
MEF2A LUC7L3 PLEKHA5 SENP6 PPFIBP1 PTK2 TLE4 DLG1 IMMP2L PLOD2 ARIH1 RTN4 TIMP3 ANKRD17 PALM2AKAP2 KCNQ5 TAS2R14 TOP1 DSCAM CARD16 CDK19 MBNL1 TCF12 TRIO SRRM2
EIF2AK2 NRG1 GALNT2 ASCC3 ANO6 PDE4D ZSWIM6 MKLN1 EZR PPM1D FMN1 MACF1 DTNA BRD2 FHIT EPC2 ARB2A CASK RAD51B SLC2A13 FLT1 PTEN EFNA5 LRFN5 CBX3
TNRC6A PGK1 RBM6 NFAT5 ITGA2 AUTS2 RCOR1 PITPNC1 NAP1L1 RABGEF1 HSP90AA1 PDLIM5 RBFOX2 PTPRM COPA SRPK2 SH3PXD2A PICALM TOP2A TEAD1 HUWE1 GOLGA4 VMP1 FLNB UBE2H

Decreased expression (100):
- IGF2 (insulin like growth factor 2)
- COL3A1 (collagen type III alpha 1 chain)
- TRIB2 (tribbles pseudokinase 2)
- COL1A1 (collagen type I alpha 1 chain)
- HSPA5 (heat shock protein family A (Hsp70) member 5)
- GAPDH (glyceraldehyde-3-phosphate dehydrogenase)
- LGR5 (leucine rich repeat containing G protein-coupled receptor 5)
- DNAH14 (dynein axonemal heavy chain 14)
- SYT1 (synaptotagmin 1)
- NCAM2 (neural cell adhesion molecule 2)
- AKT3 (AKT serine/threonine kinase 3)
- ARF1 (ARF GTPase 1)
- VGF (VGF nerve growth factor inducible)
- AHNAK (AHNAK nucleoprotein)
- PJA2 (praja ring finger ubiquitin ligase 2)
- MDM2 (MDM2 proto-oncogene)
- FNBP1 (formin binding protein 1)
- LSAMP (limbic system associated membrane protein)
- SOD2 (superoxide dismutase 2)
- RGS4 (regulator of G protein signaling 4)
- PTPRD (protein tyrosine phosphatase receptor type D)
- NREP (neuronal regeneration related protein)
- NPEPPS (aminopeptidase puromycin sensitive)
- HSPA8 (heat shock protein family A (Hsp70) member 8)
- RBMS3 (RNA binding motif single stranded interacting protein 3)
- CCDC47 (coiled-coil domain containing 47)
- DDX5 (DEAD-box helicase 5)
- TANC1 (tetratricopeptide repeat, ankyrin repeat and coiled-coil containing 1)
- FREM1 (FRAS1 related extracellular matrix 1)
- ROBO2 (roundabout guidance receptor 2)
- CLINT1 (clathrin interactor 1)
- THOC2 (THO complex subunit 2)
- KLHL13 (kelch like family member 13)
- CANX (calnexin)
- COPB2 (coat protein complex I subunit beta 2)
- DDX1 (DEAD-box helicase 1)
- PSD3 (pleckstrin and Sec7 domain containing 3)
- COL4A5 (collagen type IV alpha 5 chain)
- FRMD4A (FERM domain containing 4A)
- LGALS3BP (galectin 3 binding protein)
- TNFRSF19 (TNF receptor superfamily member 19)
- WDR45B (WD repeat domain 45B)
- SLC16A3 (solute carrier family 16 member 3)
- P4HB (prolyl 4-hydroxylase subunit beta)
- COL4A6 (collagen type IV alpha 6 chain)
- MYCN (MYCN proto-oncogene, bHLH transcription factor)
- CALD1 (caldesmon 1)
- CORIN (corin, serine peptidase)
- RPL26 (ribosomal protein L26)
- PRPF3 (pre-mRNA processing factor 3)
- MAPK10 (mitogen-activated protein kinase 10)
- KDM3A (lysine demethylase 3A)
- H1-0 (H1.0 linker histone)
- FAM107B (family with sequence similarity 107 member B)
- PTPRS (protein tyrosine phosphatase receptor type S)
- ZNF124 (zinc finger protein 124)
- MARCHF6 (membrane associated ring-CH-type finger 6)
- HAND2 (heart and neural crest derivatives expressed 2)
- TMEM123 (transmembrane protein 123)
- PIBF1 (progesterone immunomodulatory binding factor 1)
- ACTG1 (actin gamma 1)
- OGA (O-GlcNAcase)
- ATRNL1 (attractin like 1)
- NCOR1 (nuclear receptor corepressor 1)
- KIF26B (kinesin family member 26B)
- TMEM263 (transmembrane protein 263)
- SOS1 (SOS Ras/Rac guanine nucleotide exchange factor 1)
- TBC1D16 (TBC1 domain family member 16)
- UBE2O (ubiquitin conjugating enzyme E2 O)
- PRPF8 (pre-mRNA processing factor 8)
- IRS1 (insulin receptor substrate 1)
- CSMD3 (CUB and Sushi multiple domains 3)
- YWHAE (tyrosine 3-monooxygenase/tryptophan 5-monooxygenase activation protein epsilon)
- PPP1R15B (protein phosphatase 1 regulatory subunit 15B)
- FKBP10 (FKBP prolyl isomerase 10)
- RCOR3 (REST corepressor 3)
- SCD (stearoyl-CoA desaturase)
- GRK5 (G protein-coupled receptor kinase 5)
- HIF1A (hypoxia inducible factor 1 subunit alpha)
- NUFIP2 (nuclear FMR1 interacting protein 2)
- SCG2 (secretogranin II)
- BNIP3L (BCL2 interacting protein 3 like)
- SMARCA4 (SWI/SNF related BAF chromatin remodeling complex subunit ATPase 4)
- POLR2A (RNA polymerase II subunit A)
- DDX17 (DEAD-box helicase 17)
- TAF1D (TATA-box binding protein associated factor, RNA polymerase I subunit D)
- NAMPT (nicotinamide phosphoribosyltransferase)
- FBXO22 (F-box protein 22)
- PTMA (prothymosin alpha)
- TFRC (transferrin receptor)
- FNDC3B (fibronectin type III domain containing 3B)
- PCDH15 (protocadherin related 15)
- CPED1 (cadherin like and PC-esterase domain containing 1)
- ZC3H15 (zinc finger CCCH-type containing 15)
- RPTOR (regulatory associated protein of MTOR complex 1)
- LRP1B (LDL receptor related protein 1B)
- ERN1 (endoplasmic reticulum to nucleus signaling 1)
- SLC6A15 (solute carrier family 6 member 15)
- RPL6 (ribosomal protein L6)
- ADAR (adenosine deaminase RNA specific)
